# CRCGN016_MCF10A.TP53.M_24H:F05

Organism: Homo sapiens
Source: Harmonizome dataset Carcinogenome Chemical Perturbation Carcinogenicity Signatures
Set type: small molecule perturbation
Association: gene-small molecule perturbation associations by differential expression of gene following small molecule perturbation
Measurement: gene expression by L1000 assay

triclosan 33.66 um perturbation at 24 h in MCF10A.TP53.M (Carcinogenome)

Increased expression (1000):
CXCL2, HMOX1, GLRX, NUCB2, PCK2, DDX10, UBE2L6, CCNA1, TXNRD1, ISG15, CHAC1, DNAJB9, SQSTM1, GFPT1, MX1, HYOU1, IFI6, HERC6, SLC1A4, HERPUD1, UBQLN2, RAP1GAP, MTHFD2, ISG20, TRIB1,
OAS2, STAT1, IRF9, IRF7, CXCL3, WIPI1, SLC6A9, PMAIP1, ITFG1, IFIT1, GOLT1B, BAMBI, GARS1, FICD, RSAD2, AARS1, YIPF3, FAM114A1, GTPBP2, PSMB9, WARS1, MMAB, PLSCR1, UGDH, WIF1,
BMP4, DYRK3, TMEM39A, CAB39L, FYN, SARS1, NUPR1, SLC7A11, SEL1L, UFM1, IFI35, LOC128125814, IFI27, DDX60, TERT, CARS1, CRELD2, FOS, LARP6, CIAO3, DNMT3A, RIGI, OSGIN1, SLC2A10, FUT1,
IFI44L, EMILIN2, CLDN14, ALAS1, LIN37, PYCR1, ASNS, MED8, WASHC5, RALA, ADARB2, PTGS2, DNAJB2, E2F2, PDXDC1, EIF2AK3, CIRSR, ICAM5, TIMP2, ARHGEF2, CANT1, TRIB3, PAF1, LAP3, IFIT3,
MANF, TM6SF1, STX4, MZB1, SSBP2, STX5, STAG3, INHBE, SULF1, TRIM8, SH3BP5, COPZ2, CHIC2, RTP4, MYF5, GRIN2A, PRAF2, C8B, PHKG2, DOCK4, P2RX3, PSAT1, SEMA5A, MAP1B, EDEM1,
SBDS, IFRD1, ADH1A, KLHDC2, PPP1R16B, TXNDC15, POU2AF1, TESK1, NIT1, WDR46, GPR63, PAMR1, PTK2B, COMP, FGF20, MMP9, STC2, CCPG1, TBX5, AICDA, SLC27A6, AMPH, CALU, ARMCX3, MAP1LC3B,
ADAMTS2, KIAA1614, IFT20, ZNG1A, KIAA0319, HAPLN2, SRGN, GLT8D2, FOXO4, AIFM2, BET1L, SERPINA6, IFI44, MOG, MOCS1, TGFB2, ZNF235, MACO1, IFIH1, GREM1, SIL1, GCC1, ABCC1, NARS1, TRANK1,
P4HA2, IDO1, HLA-DRA, PRDM14, CREB3L1, CELA2B, LOC102724560, OSBP, ZNF345, ZFPM2, GEMIN8, LDLRAD4, RPS6KA2, FST, WNT11, NGLY1, TTLL7, EIF4EBP1, CDPF1, TF, TNFRSF17, LOXL2, PID1, CNTN2, DOT1L,
OSBPL2, MAMLD1, COPG1, GPRC5D, PMP22, MAG, ZNF549, ACTR8, KRTAP1-1, KCNK12, PPOX, KCNN3, SHMT2, PSG5, IL1RAPL1, OMG, RMC1, ALX3, PDCD1LG2, VEGFA, TAC3, THBS3, ATF3, GSDMB, CYP4F11,
ADGRG3, JHY, GRIK4, THY1, VSIG2, TEX11, PTPRD, SAMD9, WFS1, PTPRC, ZFP69B, DOC2B, CMKLR2, RFX3, H2AC6, PODNL1, MAP6D1, NACAD, RIOK2, NEUROG3, CADM1, ZFYVE26, ADGRD2, LYPLA1-TCEA1, LNPEP,
SLC35A1, PAOX, MBD1, NGRN, FBXL7, PSMB10, DNAI4, PROZ, CACNA1C, APOBR, IL6, UNC13A, TMEM140, EFCAB6, GDAP2, NPHP1, CDKN1B, KCTD5, AIRIM, MUC13, ZNF202, OR10H3, RCBTB2, PHGDH, MMP1,
ELMO1, ADAM9, EIF2B4, NALF1, OMP, TRPV5, STIMATE, KIR2DL4, MOBP, OLFM4, GCNT4, B3GALT2, STAT2, B3GNT3, MC4R, ARID5B, DNAJC6, ZFR2, ARF4, INHBB, CCNJL, RAP1B, COL9A1, ZNF415, PLA2G2F,
KLHL1, C2CD3, CXCR4, RAPSN, WIPF1, HOXA3, CEBPG, RPS6KA6, ADRA2B, HYI, CTSL, TES, BEST1, TERF2IP, HOXB8, NGF, ZNF362, CPSF4, ADAMTS8, POLI, IQSEC2, SSX1, MS4A12, GHRH, SEPTIN4,
PARP12, SSTR4, PCDHA10, GPATCH2L, MSI1, BRINP1, TRIM36, SLC17A5, SPANXB1, PHAF1, CDH9, CYP39A1, SHISAL1, UNC50, PRDM9, CDX4, SSPN, PIK3CA, XPOT, IFNAR1, ULBP1, RUBCNL, SLC13A4, OR7A10, CA7,
SCCPDH, RHCE, COLEC10, NXPE4, MMP13, SLC28A3, GALR2, DHX58, MEF2C, TRMT1L, H2BC3, IBSP, MC5R, DGKI, MEF2B, ZCCHC2, LMAN1L, GRIN2C, THSD4, ZNF225, GNAT2, IL1B, KIF26B, SLC1A5, SPATA31A3,
SLC39A14, JCAD, MAGEC3, GOSR2, SLC30A1, GHSR, PDE5A, CADM3, LPA, CEACAM4, FRMPD4, SLC26A1, CYB5R2, PLEKHF1, PRSS50, WBP1L, PCDHA2, ZNF550, DNAI7, YIPF1, ACVRL1, SAGE1, MMP2, TEX13A, IL25,
KDM8, PACS1, KRT83, LINC02854, POU6F2, C5AR2, GALNT8, TRIM15, WRNIP1, ACVR1, THPO, PLG, HAMP, GID4, NEU2, NPFFR1, FOXH1, COL8A2, NPBWR2, ST18, CSPP1, PPP1R14D, CUTA, COL5A2, CCL20,
P3H1, SLC34A1, CYP2C8, ABCG1, ITIH4, BET1, MAGEA9B, EGF, MAT1A, CSF2, CRELD1, MASP1, JCHAIN, CPLANE2, SPSB1, OR2F1, TRIM49B, NOMO3, CHST4, ATF6, NXPH4, OR3A1, FSCN2, TSPO2, MAP3K20,
ACAP2, SRY, ONECUT1, JRKL, PFKFB3, PGPEP1, ABCA1, SMIM40, MICAL2, GPR68, MUC2, TMEM212, TBX6, GDPD3, KERA, CYRIA, HDLBP, MOGAT3, CCL3L3, ZNF215, ZNF257, ANKRD37, LAMP3, CLEC5A, SEMA3E,
SP140, HSPA13, HOXB1, SEMA7A, CDH12, OAS1, MLLT1, SIGLEC8, PCDHB8, TBC1D8B, SNAI1, GPR45, HAO2, MTMR10, SOX1, BTG1, ADAM2, CACNA1E, ITIH1, DRP2, ALOXE3, CEACAM7, HLA-F, SIRT2, SCN8A,
CAPN9, IGFBP3, SPTA1, SP100, AQP8, TRIM2, GHR, INSR, BEST2, SLC2A4, LY96, RALYL, CYSLTR2, TEX28, GJB4, SART1, DCAF13, NPVF, LGALS12, MARS1, A1CF, RIPPLY3, CFHR5, LRIT1, TRIM10,
KLK14, PLGLB2, PLEKHM1, HTR3B, RGS16, CDX1, RASGRP3, ZNF471, SEC22B, AP3B2, PBOV1, TNFRSF11A, FGF1, CREB3L4, TREML2, DAO, GDI1, RUSC2, PNLIPRP1, ZNF250, NR5A1, GPR32, KRT3, IL33R, ATG101,
NR1I3, PPP1R13B, RUNX1T1, AMN, AGPAT4, EGFL6, CCT8L2, IFNW1, RASAL1, NHERF2, PROP1, PCDHGA11, FCGR2B, ACTL8, MANBA, MAGEH1, RHAG, TCIRG1, INSRR, PLA2G7, AIPL1, AP3S1, CCDC30, AMBP, SNX13,
BMP8B, CRB1, SPIN2A, IMPG2, CCRL2, ASPN, PRMT8, SSTR3, MSX2, EFR3B, CRYBA4, PPIB, ITGAV, FETUB, ATG2B, B3GALT5, SCN9A, RBPJL, CMA1, TBXA2R, SIGLEC9, SNCB, TCP10L, EDNRA, UBE2Q1,
C8G, H2BC21, KMT2D, STXBP5L, SEC62, H2BC15, CHN1, CD200R1, ADAMTS12, ATOSB, APOE, CALCOCO1, CTIF, TSHR, GUCA2A, TXLNA, OPLAH, BACH2, PROX1, GC, ATRNL1, SPATA7, RHD, MC3R, CHI3L1,
CDK3, MIMS2, TTC17, BICDL1, CCR8, CRX, CCDC40, PAFAH2, DCAF4, NRDE2, TREH, OR2H1, KLK15, ADAR, NABP1, TXNL4B, BSDC1, FGF5, FSTL4, DOC2A, KRTAP2-3, RBM6, NT5E, PRH1-TAS2R14, CSGALNACT2,
GBX2, C8A, LMX1B, SLCO3A1, FGF23, MCHR1, ENTPD1, PDE12, CRLF2, H1-5, TLL2, CIBAR1, GALC, OPTN, SCN10A, DKK3, SCGB1D2, CNGB1, TFR2, PACC1, ATOH1, PRAMEF13, MMP12, PDE1C, SEMA3D,
EXOC6B, EIF5A2, RASL10A, HHEX, CFB, NEU3, EPHB1, RGL4, POM121L2, GYPE, ZKSCAN3, GABRG3, ICAM4, MAGEA8, CA4, ZG16, KISS1, ATP6V0D1, STARD5, KCNB2, ZPR1, DNAH2, TIMM22, VAMP1, SLC15A3,
DENND2A, FGF3, TDP2, MBTD1, OR1E1, NR0B1, ZNF81, TAAR5, CCDC87, TBL2, RAG2, FFAR1, INO80D, DGKE, KCNQ4, CPNE2, BARX1, ACR, IFT54, OR3A2, VNN2, OCM2, FGF21, HTR1B, ZNF682,
AP4E1, GLRA1, ZNF780B, IL15RA, ST8SIA2, COLQ, GRB7, ZKSCAN4, KCND1, SLC5A2, MTNR1A, PPM1E, F2RL2, GCM2, ARL4C, C6orf89, NEUROG2, CNPY3-GNMT, MINAR1, IFNA5, AGAP2, C3AR1, BRSK2, IRS1, GJA3,
KRT86, IL26, LY6G6F-LY6G6D, ELAVL3, GPC5, SORCS3, TACR3, UCMA, GNRHR, SMR3A, OAS3, APOF, HSF1, TRIM46, ELL, SEMA6B, TDO2, STT3A, SLC7A10, ELL3, SRD5A2, CAPN11, SEC14L5, KCNK10, CD101,
PDZD7, CAMK1D, ATP6V1B1, KCNJ2, RNASE12, SPATA17, CA6, KIF24, ASGR1, NFATC4, PSG6, PPIL6, PCDHA6, MAGIX, IL1R1, CDON, TAS2R9, DOK3, OXT, PLAAT2, WDR19, MAGEL2, MILR1, TRPA1, IDUA,
IL3, PRLH, SSTR5, PITPNM3, ZSCAN2, GP6, FEZF2, HAO1, CEP164, CDKL1, SLC22A14, EMX1, FBN2, B4GALNT1, ICAM1, TRIM31, TNFSF15, SLC38A2, HTR2A, GPR50, STAMBP, ZNF222, EPHA7, SOX2, ANGPTL3,
LY6H, ADAMTS6, SLC9A2, PCDHGA9, FZD10, WBP4, H2AP, DNAJC28, ORM1, TAS2R3, TMEM156, PGM3, PSG3, ATP2A3, ADGRG1, HCN4, KIF1A, GRM5, UNC5B, SHH, HTR6, BMP15, NDEL1, HDAC9, NXPH3,
GIPR, NECAP1, DAB2, NRXN3, ACOT13, CLDN16, GFM1, SPINK4, GAGE8, GRIN2B, ZNF221, WDR7, ARMCX5-GPRASP2, VTN, DDX25, GJA1, HAGH, DNAH17, CREB3L2, CCNH, CEP41, SIK2, AMELX, TACR2, ZNRF4,
ZNF674, CSRNP2, SYT5, FSD1, ZIC4, CTSF, GRM7, NFASC, GRPR, H2BC17, CDH8, TOX, NUAK2, RAD21L1, DAZ2, DCSTAMP, CACNG2, HNRNPC, NOS1AP, NCAM1, DTX3, DOCK3, KRT12, PRAMEF12, FGF6,
WDR25, TMC7, MAGEB3, B3GALT1, PEX5L, GNG13, TSNAXIP1, PHF13, ZNF154, RBM22, POU4F3, DLX5, SOX5, ERAP1, TBX1, IFNA1, ZFYVE9, TM4SF5, LRRN2, TTC21B, KCTD14, OPN1MW3, CCDC71, AANAT, ADGB,
PRKG1, HLCS, ETV3, PYHIN1, RNLS, SGPP2, CHRNB3, INHBA, INHBC, ZNF407, PHKG1, ZNF80, EPX, EFHC1, XIAP, TNFSF14, KCNC1, CPB2, ESR2, UGT2B4, TEK, ACOXL, LOC107985101, SUPV3L1, SEC24D,
N4BP3, RAB11FIP2, PCDHB1, CDKL3, FGF12, ANKS1B, GABRR1, SCN2A, FPR3, TAF5, RTCA, EVI2A, H4C7, OR10H2, OR2B2, CD2BP2, PDE6C, LIN7A, CCL7, IKZF3, NCF2, HSF4, GNG11, PRAMEF10, FTCD,
CYSLTR1, RASL11B, FBF1, LCK, EDIL3, SEC63, CORT, SEPHS2, POLH, SPCS2, IFT27, SCNN1D, PF4V1, RAPGEF2, IL20RA, CLDND1, TRPM6, CD55, GJA9, GABBR2, PSG7, WSB1, FGA, AP1G1, MPIG6B

Decreased expression (1000):
PCNA, MSMO1, CDC20, UQCR10, TMEM109, HSPB1, UBE2C, PAFAH1B3, S100A4, HDAC2, DCK, CCNB2, KIF20A, POLE2, STMN1, OXA1L, CD320, IARS2, HMGCS1, TOP2A, PYGL, SUV39H1, CCNA2, AKT1, ANXA2,
SH3D19, HOXA5, KIF14, PLK1, TCERG1, CDC25B, SDHB, ELOVL6, BAG3, DSG2, MYC, MCM3, PCBD1, HMG20B, GYS1, ADGRE5, MRPS2, ZNF274, POLR1A, BIRC5, LBR, FDFT1, GTF2A2, MRPL12, FABP5,
UBE3C, DLGAP5, TACC3, ZDHHC6, TSPAN6, CD81, ASF1B, AXIN1, PFN1, SESN1, ANKRD10, GRWD1, BZW2, PSMG1, CDK1, CRTAP, ETFB, RPA3, FASTKD5, MELK, GALNT11, INSIG1, SYPL1, CDCA3, CPNE3,
NUP205, MEMO1, MDH1, PGRMC1, PSRC1, CENPA, PRMT1, LDHD, TTK, BLVRA, TRIM28, NUSAP1, TSPAN4, PRPF4, NPLOC4, CHEK2, DNM1L, NUP62, RACGAP1, SNRPA, ASPM, SLC35F2, TOMM20, NDUFA3, VAT1,
DDB2, TUBB6, GINS2, PGAM4, SNRNP25, FKBP3, OAT, AURKA, NUP85, SELENOW, RFC2, BICD2, CSTF3, NLRP2B, C1QBP, CASC3, MAD2L1, SUPT16H, RNPS1, TIMM9, KIF18B, B4GAT1, PPP2R1A, CRYZ, JPT1,
ANP32E, NME4, RPL36, MRPL23, HNRNPA2B1, SLC37A4, NELFB, MYBL2, SNRPF, PMPCA, TSPAN3, POLR3K, NPR2, TARBP1, NCAPH, SNRPD2, MCM6, NAP1L4, TCTN1, FOXM1, CD151, NCAPG2, SLC25A10, RUVBL2, PRC1,
IDI1, MGST2, SOAT2, CENPU, LRPAP1, OLA1, CLPX, ABCE1, MRPL19, SYNE2, MAP3K6, NIT2, GTPBP8, CDK4, FPGS, TPX2, NSMF, DEPDC1, GRSF1, MED24, SMARCD2, SRSF2, SNRPB, ITGAE, COG2,
MCM5, SNRPG, UNC119B, KIF4A, AMDHD2, TUBB4B, ARPC1A, YTHDF2, SEMA4D, DAZAP1, IPO7, HOXC6, NDUFA8, CCNB1IP1, TROAP, DHCR7, PBK, DCTD, SATB1, HMGCR, STK25, NDUFC1, ARL6IP5, TSEN2, AFG3L2,
MRPS7, UBE2S, HMGB2, CCNF, PARP1, ECD, ELAVL1, IMPA2, HSD17B12, ADI1, COX6B1, BCL7B, ATP5F1D, CTNNAL1, MCM10, HSPBP1, RAD23B, SNRPE, S100A10, CAPNS1, ANKRD17, STUB1, TMX1, NELFCD, NAT10,
GLOD4, DBF4, HEATR3, TUBA4A, HMMR, DUS1L, TMSB10, METRN, ATP1A4, MVP, CBX3, LAPTM4B, ZNF185, RMI1, RSU1, MPZL1, LDLR, PCLAF, MRPL3, PSMD3, GET1, RRM1, RBM23, MRPL16, FEN1,
RPS26, RPIA, VRK1, RALGDS, ADISSP, NDUFB6, ZBTB24, CST3, CAPRIN1, MSN, SLC41A3, URM1, COQ2, PHF2, CKAP2, ARPP19, TRIP13, CDCA4, RNPEP, CSE1L, PLS1, SF3B3, SLC5A6, CCT3, CAPZB,
HACD2, RUVBL1, EZH2, FLNA, HMGB1, CENPN, XPO1, NHP2, PUF60, UBA2, LRBA, SPTLC1, MRPL42, RPP30, SPC25, POLA2, RPS19, FN3KRP, SLC2A6, UBE2M, PRKCD, TRAP1, ALG6, SPDL1, CDKN3,
CEP55, DDX39A, PAXIP1, TRIM32, NSDHL, AP5M1, NEDD8, ANXA7, GRPEL1, PPA2, TCEAL4, RBMX, COX16, ACLY, ZNF207, ANP32B, RPS5, POLR2L, DHFR, TMEM38B, LSM4, PRR7, TCFL5, COX17, ACYP1,
ZNF106, CENPM, POLG2, TMEM14A, NEIL3, LRIG1, CPVL, ARL6IP1, ANP32A, RBM14-RBM4, RPL12, RYK, FAM216A, GTF2H5, GTF2E2, FXN, DNAJC9, CS, AKAP7, CDK2, TSPO, LOC112694756, IFRD2, NIPSNAP1, AP2M1,
RPL18, JPT2, TNS2, CDC123, HNRNPF, NDC1, SRSF3, UNG, HMGN1, USP14, RPS27, MLLT11, TSPAN14, RPS8, CCT4, FUS, DHX29, TUBA1B, ANAPC1, PMF1-BGLAP, NPC2, ZBTB25, PCCB, TAC4, DTYMK,
HJURP, NUP133, IMMT, TMEM106C, POLR2H, KIF2C, GNPDA1, RPS2, LSM2, SMC4, C2CD5, LSM7, NPY, ATP6V1G1, PRPF38B, PLCB3, TCTA, WDR1, KRT14, TGFBR2, ATP5MC3, ITGB1BP1, LSM3, HNRNPK, ERH,
CENPS-CORT, CKS2, PUM2, CDC45, ACTG1, ATP5PO, APEX1, TAF15, CCT7, MCM9, RPL35, DLST, LMNB1, RHOB, RPL21, TDP1, RFC3, CHRNA5, TIMM13, GPS1, CYP51A1, DIAPH1, EML4, NDUFA7, POLA1,
NPM3, RSRC1, SLIRP, KANSL2, HSPE1, U2SURP, BID, TRIP10, PIK3R4, GNB2, RPS15A, BCS1L, RPL11, RPLP0, ATP5MF, DSN1, MVD, USP39, RPL4, TMOD3, BLMH, SINHCAF, COTL1, FASTKD1, MYCBP,
EHBP1, PTCD3, ACSL1, COQ3, SCARB1, RNF103-CHMP3, TFDP1, WDR82, HSDL2, SMAGP, HAUS4, FGFBP1, GINS1, PA2G4, MSL1, PEX3, ARL10, PPP1R14B, NUP93, THOC7, ZWILCH, NFKBIA, NUP54, ARF5, POLE3,
RPS4X, ACP6, POP5, FBXW2, YWHAQ, SIGMAR1, RPS27A, PARP2, TOMM6, TJP2, HOXA10-HOXA9, WDR83OS, ITPA, PTTG1, RPL26L1, BRD3, CHMP6, DERA, ALDH1A3, ZDHHC24, TRIP6, FCER1A, PEPD, RAB11A, SNRPA1,
NNT, LYRM2, CALM2, LAMTOR2, SREBF2, AURKB, DDX5, ADNP2, RPL29, HNRNPR, RPS3A, ANXA3, AK4, PSMB3, CLUH, POTEF, UCHL5, FASTKD3, MICU2, RPL32, WDR12, PSMA4, TKT, SPRR1B, RPRD2,
MARCHF7, PUS1, PIMREG, CA9, EGLN1, ARFIP2, UNC13B, ADRB2, DNAJB1, CCNG1, EEF1A1, PPP1CA, EIF3I, RBMS1, AP2S1, EIF4B, TATDN2, RPL6, CD58, SRSF7, HOXA10, MTPAP, MIS18A, RPS10, PRKCH,
RPL23A, RDH11, KDM1A, PFAS, NIP7, HELZ, GSTP1, NCAPD3, COMMD1, MCUR1, MCRS1, STOML2, ENTR1, XRCC5, DTL, UIMC1, NUP43, DBR1, RPL27, TSPYL1, RPS13, TRA2B, ESRP2, NHERF1, INPP5F,
SYNCRIP, UQCRFS1, KAT7, NAA15, ADIPOR2, ACOD1, ATP1B1, PNKP, SDHAF3, NDFIP1, RAN, FANCI, RPL36A, TIPIN, MPHOSPH9, RPL22, IVL, RPL39, SSNA1, POLR2F, OXLD1, GPD1L, CDC42EP4, GGNBP2, CAB39,
RPL41, PTGES3, HYAL2, PPIA, RPS23, PDLIM2, UBE2G2, RPS15, RAD51C, CTPS1, CHD3, MRPL33, STX10, HADH, NUP210, RPL17-C18orf32, EAPP, NUCKS1, TSNAX, FRG1, LTA4H, CAPN2, ESD, SLC39A1, NAE1,
S100A11, HOXA7, RPS18, UBL5, PRPF19, NLRP4, DEK, INPP5E, AUH, NOAZFP, CARMIL1, RPRD1A, MICA, CSK, SHMT1, ERCC6L, DDX54, TBC1D3G, RBBP4, HNRNPM, SRP9, FSTL3, DHX15, SSBP1, PPP2R2A,
HDAC1, DCPS, CBFB, SUCLG2, MRPS27, APPL1, SUMO2, PTBP3, WWTR1, BUD23, SKP1, NAAA, TUFM, CDC23, DENR, DPY19L4, CCT6A, WEE1, RPL30, SMARCA4, PHB2, PSMG2, GRAMD4, BMPR1A, UBE2V2,
MIA, SPAG5, CTDNEP1, ADGRA3, IL18, BACE2, PTBP1, HNRNPUL1, RPL9, CBR3, NCAPG, GALNT14, GAPVD1, CHCHD3, TOMM22, TMEM33, BAHCC1, KHDC4, TMPO, RPL13A, PIP4K2B, PTPN13, MRPL39, DMAC2, SACS,
MRPS33, TRAPPC3, DCPH1, RBM47, SCAF8, PFDN1, BCLAF1, ATAD2, HPRT1, SLC25A11, WAPL, ODAM, CBX1, SLC25A36, SEPTIN9, RPS7, GNG12, CTSC, BARD1, SERPINB6, UBE2N, PDSS1, TBP, ATP5PD, IMPDH1,
ECHDC1, PDHA1, NEK2, TP53RK, SKAP2, RPLP1, MBNL1, VPS26A, TMEM11, NXT1, SLC2A4RG, HSD17B7, TRMT61B, RBM3, DDR1, PTMA, GCSH, MAPKAP1, GTF3C4, COX7B, SHCBP1, TFB1M, GLO1, ORMDL2, GLB1,
MCM7, FERMT1, TRMT5, KIFC1, FZD7, SF3A1, SOX15, PSMD14, LRRC20, NOL11, GNAS, FBXO17, NOL8, OIP5, NDUFV2, HDAC7, RHOT2, PARP4, XPO6, IPO5, GTF2H4, PRKAG1, SNRPB2, SLC25A2, H2AZ1,
UTP20, BTBD1, DNMT1, CLOCK, HACD1, KDM3B, GEMIN4, RPL7, CAPN15, MRPS35, PEBP1, EEF2, PRPF31, PSMD8, ZDHHC18, RPL18A, COMMD8, BSPRY, SRSF9, TOR1AIP1, GADD45GIP1, ADH5, KIF23, MAP3K4, GPX3,
DUT, STAP2, DNA2, H2AC25, SERPINB3, GEMIN2, TK1, METTL9, PCYOX1L, KYAT1, INPP5A, SDHC, MRPS16, TFAM, OAZ1, FAAP100, TPGS1, ENOPH1, TCEA2, RNASE7, SERBP1, RPS21, CEBPZ, USF2, GSTA4,
CLASRP, DARS2, SLC22A5, KIF11, RPL19, BAZ1A, PER1, RBBP7, KIF20B, RPL27A, ATRAID, SPRR1A, RGS2, MTHFD1, APOBEC3C, MRPS22, ISCA1, ENDOG, CCND3, RNF4, SQLE, LAIR2, ITGB3BP, RHOA, ARHGDIB,
HSPA4L, KLF2, ECHS1, UBE2E1, TUBGCP4, KIF1B, ABCC4, LGALS3BP, ARPC5L, NCBP2, KIAA0586, TYR, DNMT3B, CRYL1, HNRNPH2, MEPCE, CLN6, PABPC1, S100A2, TUBA1C, PDCD5, DONSON, MCM4, G3BP1, RPS9,
HAVCR1, KIF15, REST, LOC128966597, PSIP1, LY6D, TUBA1A, CD59, SUB1, CAVIN2, LCMT2, HNRNPDL, RPL7A, DDX46, ATP5F1C, SFXN3, TSEN34, INTS12, ATP5F1B, SNRPD3, UTP3, S100A14, UBB, OTUD3, IRX5,
MPZL2, RPS17, RAI1, RPL28, ATP5F1A, MRPL34, UBP1, UBAP1, APOO, NCOA4, TECR, YEATS4, EFHD2, ACSL3, GALE, RPS6KA3, TMEM168, GPN1, NDUFB3, MKI67, G6PC3, OXSM, SYMPK, IGFBP7, SCD,
EIF4H, UGCG, PLIN3, APRT, KRT10, MYL12B, NIPSNAP2, TMEM185B, NPM1, RAB27A, EXOSC8, PRMT5, MLANA, PSMB7, USP1, LYPLA1, RNASEH2A, CPSF6, INPP1, SPATA20, UCKL1, HACD3, IDH3B, ANAPC15, LIMA1,
EIPR1, TOMM70, HNRNPAB, CORO7-PAM16, DNAJC15, HAT1, UBC, UBE2D1, PITPNB, PALS1, RABL6, GTSE1, MACROH2A2, MBIP, B2M, CDC6, SNX5, PRKDC, WDR77, TSC22D3, PPP6C, SNUPN, CENPB, CSTF1, AP1B1,
PRPF8, EIF4E, PPP1R7, HNRNPA1, PROCR, HADHA, GTF2IRD1, DNTTIP2, RCC1L, BANF1, COX5A, HNRNPD, H3-3A, COMMD10, ELP4, TFB2M, UQCRC1, SULT2B1, RPS24, HSP90AA1, PDHB, HMOX2, SLC9A8, STK26, FKBP10
